Organism: Homo sapiens
Source: Harmonizome dataset LINCS L1000 CMAP Signatures of Differentially Expressed Genes for Small Molecules
Set type: small molecule perturbation
Association: gene-small molecule associations by differential expression of gene following small molecule perturbation
Measurement: gene expression by L1000 assay

Increased expression (113):
AMOTL2, DST, KRT5, MT1E, MME, TRIM29, ISYNA1, BTG3, IFI27, KRT8, MT1M, GNE, CEP15, SERPINA5, AZGP1, CRABP1, SLC6A8, TAX1BP1, KLK5, NEBL, TAF1D, RELB, STAMBP, H1-2, ASNS,
TF, ATF3, VSNL1, TRIB3, SAT1, ABAT, ALOX15B, ABLIM1, KRT15, AMIGO2, ASS1, ANXA1, HYAL1, KRT23, TCEAL9, ARMCX1, VTCN1, STXBP2, CCN2, MAMLD1, KRT6B, RIOK3, EPAS1, CD24, DDX21,
ZNF589, PAPSS2, HLA-DPA1, CRABP2, ZNF451, KDM3A, GDF15, SERPINB1, SCGB1D2, GADD45A, CTNND1, TP63, TIMP3, RUBCNL, NUPR1, ROBO1, DDIT3, ARG2, CADM1, ANK3, SLC38A1, BLNK, CCK, NRIP1, PCK1,
MT1G, PTGDS, GRB7, FOXO3, PCK2, PEG3, COBLL1, CPE, SLC5A3, NPRL2, RGCC, ADAMTS5, SERPINF1, DDX42, EREG, VEGFA, CX3CL1, SNAI2, XBP1, PTN, MEF2C, DAAM1, DDX3Y, EMX2, NPIPB3,
NFIL3, NTRK2, DDIT4, PHIP, GPM6B, SELENBP1, SEMA3C, SCGB2A2, 1060P11.3, CCNG2, TUBB2A, ALB, MT1F

Decreased expression (64):
TRAPPC3, POLR2I, HSPA8, ENO2, FABP5, FCGBP, HDAC1, CPVL, SLC16A3, ANKRD10, POLR2L, POLE2, NDUFA3, CCNE2, NT5DC2, CALM1, GRIA2, DBI, DES, MAFB, C1R, CTSZ, MED21, FASTKD5, MAT2A,
ICMT, TCN1, CDK2AP1, GNPTAB, RIOX1, CDC25A, CERK, SRPX, SLC4A4, CRELD2, ZBTB18, SELENOW, UQCR10, LAPTM4B, CD99, CANT1, TOB2, LTF, PSPH, TSPAN8, MTERF3, AK4, CALU, KANK2, THAP11,
FLRT2, COXFA4, JPT2, SLPI, PTP4A2, PRKCB, MARCKSL1, PODXL, GALNT2, BASP1, FBLN1, PSMD10, FXYD5, PLIN3

Gene set: BRD-K33272502_DG-041_THP1_6.0_h_40.0_um
